CPC011 PC3 24H-diphenylcyclopropenone-10.0
Homo sapiens, Enrichr library LINCS L1000 Chem Pert

Set type: genes differentially expressed after treatment with a drug or compound
Resource: https://clue.io/

Up-regulated or higher (30):
- ACVRL1 (activin A receptor like type 1)
- AGPAT1 (1-acylglycerol-3-phosphate O-acyltransferase 1)
- AKR1C3 (aldo-keto reductase family 1 member C3)
- AKT1 (AKT serine/threonine kinase 1)
- AP1S1 (adaptor related protein complex 1 subunit sigma 1)
- ATP1A1 (ATPase Na+/K+ transporting subunit alpha 1)
- BAG4 (BAG cochaperone 4)
- BCL10 (BCL10 immune signaling adaptor)
- BRCA2 (BRCA2 DNA repair associated)
- BTD (biotinidase)
- CCNC (cyclin C)
- CDK19 (cyclin dependent kinase 19)
- CDKN2D (cyclin dependent kinase inhibitor 2D)
- CYLD (CYLD lysine 63 deubiquitinase)
- DHRS2 (dehydrogenase/reductase 2)
- DNAH17 (dynein axonemal heavy chain 17)
- DYRK1B (dual specificity tyrosine phosphorylation regulated kinase 1B)
- ERG (ETS transcription factor ERG)
- GDI2 (GDP dissociation inhibitor 2)
- ICAM1 (intercellular adhesion molecule 1)
- IFNA2 (interferon alpha 2)
- IKBKE (inhibitor of nuclear factor kappa B kinase subunit epsilon)
- ODR4 (odr-4 GPCR localization factor homolog)
- OLFML2B (olfactomedin like 2B)
- P4HA2 (prolyl 4-hydroxylase subunit alpha 2)
- PHKB (phosphorylase kinase regulatory subunit beta)
- RAB3GAP1 (RAB3 GTPase activating protein catalytic subunit 1)
- RAD50 (RAD50 double strand break repair protein)
- RALGDS (ral guanine nucleotide dissociation stimulator)
- RAP2C (RAP2C, member of RAS oncogene family)

Down-regulated or lower (27):
- LPCAT4 (lysophosphatidylcholine acyltransferase 4)
- ARL6IP4 (ARF like GTPase 6 interacting protein 4)
- DDR1 (discoidin domain receptor tyrosine kinase 1)
- ZNF132 (zinc finger protein 132)
- ITGA10 (integrin subunit alpha 10)
- IGHM (immunoglobulin heavy constant mu)
- PTK2 (protein tyrosine kinase 2)
- IGFALS (insulin like growth factor binding protein acid labile subunit)
- PSMA2 (proteasome 20S subunit alpha 2)
- BAZ2A (bromodomain adjacent to zinc finger domain 2A)
- IGFBP1 (insulin like growth factor binding protein 1)
- KRT31 (keratin 31)
- HSPH1 (heat shock protein family H (Hsp110) member 1)
- ZNF83 (zinc finger protein 83)
- CWH43 (cell wall biogenesis 43 C-terminal homolog)
- PUS7L (pseudouridine synthase 7 like)
- FEV (FEV transcription factor, ETS family member)
- DICER1 (dicer 1, ribonuclease III)
- ATP2A3 (ATPase sarcoplasmic/endoplasmic reticulum Ca2+ transporting 3)
- ASGR2 (asialoglycoprotein receptor 2)
- ALG12 (ALG12 alpha-1,6-mannosyltransferase)
- ABCE1 (ATP binding cassette subfamily E member 1)
- AFM (afamin)
- HESX1 (HESX homeobox 1)
- SHC1 (SHC adaptor protein 1)
- ATP6V0E1 (ATPase H+ transporting V0 subunit e1)
- IL27RA (interleukin 27 receptor subunit alpha)
